Gene list: 10min_cross-link_ZAP-70_null vs reconstituted_Jurkat (Human) [19605366]
Species: Homo sapiens
Database: Harmonizome dataset SILAC Phosphoproteomics Signatures of Differentially Phosphorylated Proteins for Gene Perturbations
Study: PMID:19605366
Set type: gene perturbation
Association: protein-gene associations by differential phosphorylation of protein following genetic perturbation of cells
Measurement: protein phosphorylation by SILAC

Increased phosphorylation (67):
- ACBD6 (acyl-CoA binding domain containing 6)
- ACP1 (acid phosphatase 1)
- ACTR10 (actin related protein 10)
- ADA (adenosine deaminase)
- AHCY (adenosylhomocysteinase)
- ARHGEF2 (Rho/Rac guanine nucleotide exchange factor 2)
- ATP1A3 (ATPase Na+/K+ transporting subunit alpha 3)
- BMF (Bcl2 modifying factor)
- CASKIN2 (CASK interacting protein 2)
- CCT8 (chaperonin containing TCP1 subunit 8)
- CD247 (CD247 molecule)
- CD3E (CD3 epsilon subunit of T-cell receptor complex)
- CD3G (CD3 gamma subunit of T-cell receptor complex)
- CD7 (CD7 molecule)
- CD82 (CD82 molecule)
- CGN (cingulin)
- CLTC (clathrin heavy chain)
- CRKL (CRK like proto-oncogene, adaptor protein)
- CYFIP1 (cytoplasmic FMR1 interacting protein 1)
- DDX3X (DEAD-box helicase 3 X-linked)
- DDX49 (DEAD-box helicase 49)
- DPYSL2 (dihydropyrimidinase like 2)
- DYRK1A (dual specificity tyrosine phosphorylation regulated kinase 1A)
- ENO2 (enolase 2)
- EPHA3 (EPH receptor A3)
- ERBIN (erbb2 interacting protein)
- FYB1 (FYN binding protein 1)
- FYN (FYN proto-oncogene, Src family tyrosine kinase)
- GAB2 (GRB2 associated binding protein 2)
- GDI2 (GDP dissociation inhibitor 2)
- GOLGA5 (golgin A5)
- HNRNPH3 (heterogeneous nuclear ribonucleoprotein H3)
- HSP90AB1 (heat shock protein 90 alpha family class B member 1)
- ITGB1 (integrin subunit beta 1)
- ITSN2 (intersectin 2)
- KIRREL1 (kirre like nephrin family adhesion molecule 1)
- LDHA (lactate dehydrogenase A)
- LDHB (lactate dehydrogenase B)
- LY9 (lymphocyte antigen 9)
- MAPK1 (mitogen-activated protein kinase 1)
- MAPK3 (mitogen-activated protein kinase 3)
- MTMR10 (myotubularin related protein 10)
- PAG1 (phosphoprotein membrane anchor with glycosphingolipid microdomains 1)
- PARD3 (par-3 family cell polarity regulator)
- PGAM1 (phosphoglycerate mutase 1)
- PGM1 (phosphoglucomutase 1)
- PI4KA (phosphatidylinositol 4-kinase alpha)
- PIK3AP1 (phosphoinositide-3-kinase adaptor protein 1)
- PKP4 (plakophilin 4)
- PRKCD (protein kinase C delta)
- PTPN11 (protein tyrosine phosphatase non-receptor type 11)
- RPL4 (ribosomal protein L4)
- SDCBP (syndecan binding protein)
- SHC1 (SHC adaptor protein 1)
- SIT1 (signaling threshold regulating transmembrane adaptor 1)
- SKAP1 (src kinase associated phosphoprotein 1)
- SLAMF6 (SLAM family member 6)
- SNRNP70 (small nuclear ribonucleoprotein U1 subunit 70)
- TAMALIN (trafficking regulator and scaffold protein tamalin)
- TEC (tec protein tyrosine kinase)
- TMIGD2 (transmembrane and immunoglobulin domain containing 2)
- TRIM25 (tripartite motif containing 25)
- TSG101 (tumor susceptibility 101)
- TUBA4A (tubulin alpha 4a)
- TXNRD1 (thioredoxin reductase 1)
- ZAP70 (zeta chain of T cell receptor associated protein kinase 70)
- ZDHHC17 (zDHHC palmitoyltransferase 17)

Decreased phosphorylation (22):
- PIK3CB (phosphatidylinositol-4,5-bisphosphate 3-kinase catalytic subunit beta)
- CALM1 (calmodulin 1)
- CD3D (CD3 delta subunit of T-cell receptor complex)
- CD5 (CD5 molecule)
- WDR1 (WD repeat domain 1)
- ADAM9 (ADAM metallopeptidase domain 9)
- PTPRA (protein tyrosine phosphatase receptor type A)
- PECAM1 (platelet and endothelial cell adhesion molecule 1)
- LAT (linker for activation of T cells)
- ITK (IL2 inducible T cell kinase)
- CD84 (CD84 molecule)
- H4C16 (H4 histone 16)
- MSL2 (MSL complex subunit 2)
- PLCG2 (phospholipase C gamma 2)
- EEF1A1 (eukaryotic translation elongation factor 1 alpha 1)
- HSPA14 (heat shock protein family A (Hsp70) member 14)
- DOK2 (docking protein 2)
- PHLDB3 (pleckstrin homology like domain family B member 3)
- G6PD (glucose-6-phosphate dehydrogenase)
- H2BC21 (H2B clustered histone 21)
- DYRK1B (dual specificity tyrosine phosphorylation regulated kinase 1B)
- BDH1 (3-hydroxybutyrate dehydrogenase 1)
